Organism: Homo sapiens
Source: Harmonizome dataset CM4AI KOLF21J CRISPRi Gene Perturbation Atlas
Set type: gene perturbation
Association: gene-gene perturbation associations by differential expression of gene A following perturbation of gene B
Measurement: gene expression by RNA-seq

Increased expression (190):
SLX1A, TAS2R13, HBZ, MISP, DLL4, SPATA25, ZNF320, LY6K, UBA7, DYNLRB2, NLRP10, ABCA8, SFTPB, CSAG1, GPR82, C11orf87, CLCN1, MPP4, ANGPTL6, NLRP6, CACNG3, CD226, CLEC2A, NPC1L1, WFDC11,
FAM81B, SMCO1, DGKK, EZH2, NWD2, ADCYAP1, TPPP, L3MBTL3, GPR20, FRK, CMAS, DNAJC5G, LILRA6, SOX1, LURAP1L, CD5, CFHR3, COL19A1, CATSPER1, AXDND1, NEO1, SLC22A14, DNMT3L, ACTL10, RPS12,
CCR6, MIP, COLEC10, ALG10B, MUC5B, GJB4, CCL5, DDN, UNC13C, DPEP2, OR2B6, UTS2, PKP1, GAL, RGS21, MUC1, PRR4, ARMS2, PCDHB11, TGM1, LOC128125816, NT5C1B, IP6K3, PRSS33, CRHBP,
SPHKAP, FRG2C, HLA-DQA1, TUBB8B, ARMH2, VWA7, KCNN4, RPS26, DUSP29, ENTPD7, CGB7, ACP4, NOBOX, SEZ6L, OR52N1, GJC2, COXFA4L3, FKBP1C, PAXIP1, CATSPERH, GPRC6A, REG1A, TEX53, H3C13, H4C15,
RTN1, RGS4, IDI2, SLC6A13, DIPK1C, POLR3D, TYROBP, VN1R1, EPO, CHRM4, HHIPL1, IFIT1B, RNF222, KCNJ15, TRPM2, RPL24, DUOXA1, CCDC166, TMEM40, SLCO1C1, MAPK11, ROPN1L, HMGB2, JAML, CALHM5,
CDHR5, BTNL2, CST5, EDN2, PLAAT2, HIP1, KRTAP5-10, HAO2, GBP2, GNG8, ALAS2, CHRNA3, PARPBP, MADD, CENPI, LAPTM4B, SCOC, BTK, RPS16, PET100, SNX5, RTN3, INKA2, BEST4, ALX4,
UBB, NDUFA5, SEC31A, DPEP3, FAM120C, SLC27A5, CS, AGBL3, LTC4S, XTBD1, SCRN3, TUG1, IGF2BP3, CLIC1, TDRD6, ABLIM3, NODAL, CD2BP2, TXNL4B, COMMD3, PGLS, MARCHF8, AAGAB, ARHGEF4, GNL3,
LRMDA, RPLP1, HSPD1, POLR3G, NAPEPLD, ZNF839, SLC30A7, C19orf18, RBM25, RPS24, A1BG, SPP1, CCL28, SOD3, DNAJC2

Decreased expression (98):
SPMIP9 NDST1 TMEM100 MSC SLC30A6 B3GALT2 B3GALT4 RPS6KA4 CRIP1 PRSS36 NUDT15 HIPK3 SPINK13 WWC3 ITIH2 HES2 CYP2A13 MAP1LC3C IRF7 CIMIP4 CSP2 H2BC4 SPACA9 MISP3 STYXL2
IRAG2 GIPC3 SLC2A7 SLC2A9 TMPRSS4 IGSF22 CFAP52 SPDYE17 CYP2F1 SLC10A4 PRSS22 C17orf78 TMEM86A CISH RBM28 SCGB1A1 PSMG1 CDH17 TMEM150B PRH2 PAG1 PARP15 SLC22A24 FIBIN LHX2
ANAPC2 HSD17B8 IL18BP PRG2 GOLGA6L7 NLRP5 TIMM10 PLP1 SPDYE16 ZNF510 FAM228B TEAD2 GPR162 ADAMTSL3 TMEM198 CEACAM1 CYP46A1 ERGIC2 MRPL27 TFF3 CD36 ZNF365 RPIA CDH18 ZNF829
ZCCHC18 HSPA1B POU2F1 SIRT6 KLF12 H3C10 GOLGA2 S100PBP VWC2L ELMO2 ENTREP3 RANGAP1 TTC31 ASB18 JAK3 NAPB EIF4G3 PVALEF LRRTM4 L1TD1 ZNF30 CCAR1 DNAI3

Gene set: SLAIN2
SLAIN motif family, member 2.  (NCBI Entrez Gene Database, 57606)
